Irinotecan (hydrochloride)_LS 180
Homo sapiens, Harmonizome dataset Tahoe Therapeutics Tahoe 100M Perturbation Atlas

Irinotecan (hydrochloride) perturbation in LS 180 cell line (Tahoe Therapeutics)

Set type: drug perturbation
Association: gene-drug perturbation associations by differential expression of gene following drug perturbation
Measurement: gene expression by RNA-seq

Increased expression (100):
SRRM2, KRT18, VEGFA, KRT8, RPS6, FAM13A, ANKRD11, EIF1, MUC6, HSPA8, AGAP1, HNRNPA1, DSPP, DNM2, PRELID2, RPS19, EEF1A1, RPL37A, FAT1, RPS12, PGK1, GOLGA4, TPT1, ESYT2, CCNY,
DSCAM, RPL7A, RPL11, NACA, MPRIP, LOC112694756, MYH9, TMSB4X, EZR, GRB10, RPL23, GFPT1, RBPJ, EIF4B, ACTG1, NUMA1, RNF145, FHIP1A, PRRC2C, RPL35A, P4HA1, RPL13A, ATXN1, PTEN, LPP,
EEF2, AFF1, AFDN, NCOR2, KDM4B, MED13L, BNIP3, RPL3, NUPR1, ETS2, CDPF1, RREB1, ZFAND3, KTN1, PLEC, DDIT4, MGAT5, TBC1D22A, RPL21, PIGR, ANXA11, LUC7L3, TPM3, HLA-A, SLC2A1,
PPP1R15A, ZNF292, CASZ1, ADD3, KIF16B, N4BP2L2, EPHA2, TAF15, SETD5, NEBL, YWHAZ, RPL26, EIF4H, YTHDC1, BCLAF1, S100P, CDK19, HSPA9, GNPDA1, TXNIP, ARHGEF10L, RPL36, TEAD1, RPS8, TNIP1

Decreased expression (100):
- HSPA5 (heat shock protein family A (Hsp70) member 5)
- GAPDH (glyceraldehyde-3-phosphate dehydrogenase)
- HSP90B1 (heat shock protein 90 beta family member 1)
- CD55 (CD55 molecule (Cromer blood group))
- NPSR1 (neuropeptide S receptor 1)
- VCL (vinculin)
- SLC12A2 (solute carrier family 12 member 2)
- PHLDA1 (pleckstrin homology like domain family A member 1)
- ASPH (aspartate beta-hydroxylase)
- GMDS (GDP-mannose 4,6-dehydratase)
- ANTXR2 (ANTXR cell adhesion molecule 2)
- GREB1L (GREB1 like retinoic acid receptor coactivator)
- NALF1 (NALCN channel auxiliary factor 1)
- MYO1E (myosin IE)
- SCD (stearoyl-CoA desaturase)
- LDHA (lactate dehydrogenase A)
- UBC (ubiquitin C)
- ANXA2 (annexin A2)
- SLCO1B3 (solute carrier organic anion transporter family member 1B3)
- RAB10 (RAB10, member RAS oncogene family)
- POF1B (POF1B actin binding protein)
- CCND1 (cyclin D1)
- ENO1 (enolase 1)
- SLC7A11 (solute carrier family 7 member 11)
- ITGB1 (integrin subunit beta 1)
- PDIA4 (protein disulfide isomerase family A member 4)
- DDX5 (DEAD-box helicase 5)
- HMGA1 (high mobility group AT-hook 1)
- CADPS (calcium dependent secretion activator)
- TMSB10 (thymosin beta 10)
- AREG (amphiregulin)
- CLOCK (clock circadian regulator)
- PNRC1 (proline rich nuclear receptor coactivator 1)
- ECT2 (epithelial cell transforming 2)
- S100A10 (S100 calcium binding protein A10)
- RPS24 (ribosomal protein S24)
- IER3 (immediate early response 3)
- ATP2A2 (ATPase sarcoplasmic/endoplasmic reticulum Ca2+ transporting 2)
- USP53 (ubiquitin specific peptidase 53)
- ARL6IP1 (ARL6 interacting reticulophagy regulator 1)
- PDLIM5 (PDZ and LIM domain 5)
- GPHN (gephyrin)
- HSP90AA1 (heat shock protein 90 alpha family class A member 1)
- CANX (calnexin)
- PELI1 (pellino E3 ubiquitin protein ligase 1)
- FERMT1 (FERM domain containing kindlin 1)
- MBNL1 (muscleblind like splicing regulator 1)
- LRCH1 (leucine rich repeats and calponin homology domain containing 1)
- RPS2 (ribosomal protein S2)
- COPB2 (coat protein complex I subunit beta 2)
- CLTC (clathrin heavy chain)
- SOX9 (SRY-box transcription factor 9)
- POTEF (POTE ankyrin domain family member F)
- LAMA4 (laminin subunit alpha 4)
- PRSS3 (serine protease 3)
- AHNAK (AHNAK nucleoprotein)
- ZSWIM6 (zinc finger SWIM-type containing 6)
- TFRC (transferrin receptor)
- FTH1 (ferritin heavy chain 1)
- EFNB2 (ephrin B2)
- PKM (pyruvate kinase M1/2)
- DIAPH2 (diaphanous related formin 2)
- NCEH1 (neutral cholesterol ester hydrolase 1)
- SMCHD1 (structural maintenance of chromosomes flexible hinge domain containing 1)
- SLC20A1 (solute carrier family 20 member 1)
- ONECUT3 (one cut homeobox 3)
- ITGA2 (integrin subunit alpha 2)
- RPS27A (ribosomal protein S27a)
- SPTBN1 (spectrin beta, non-erythrocytic 1)
- CSNK1A1 (casein kinase 1 alpha 1)
- SLC20A2 (solute carrier family 20 member 2)
- LOC102724023 (glutamine amidotransferase class 1 domain containing 3B)
- AP3B1 (adaptor related protein complex 3 subunit beta 1)
- CD44 (CD44 molecule (IN blood group))
- RNF217 (ring finger protein 217)
- NT5C2 (5'-nucleotidase, cytosolic II)
- SLCO1B3-SLCO1B7 (SLCO1B3-SLCO1B7 readthrough)
- CALM1 (calmodulin 1)
- TMEM123 (transmembrane protein 123)
- CALM2 (calmodulin 2)
- PRKDC (protein kinase, DNA-activated, catalytic subunit)
- PALLD (palladin, cytoskeletal associated protein)
- HMGB1 (high mobility group box 1)
- NPR2 (natriuretic peptide receptor 2)
- EGFR (epidermal growth factor receptor)
- EHBP1 (EH domain binding protein 1)
- DCBLD2 (discoidin, CUB and LCCL domain containing 2)
- ZNF207 (zinc finger protein 207)
- SLC38A1 (solute carrier family 38 member 1)
- FHIT (fragile histidine triad diadenosine triphosphatase)
- IMMP2L (inner mitochondrial membrane peptidase subunit 2)
- TNFRSF21 (TNF receptor superfamily member 21)
- ROCK2 (Rho associated coiled-coil containing protein kinase 2)
- CENPE (centromere protein E)
- AGR2 (anterior gradient 2, protein disulphide isomerase family member)
- GRIN2B (glutamate ionotropic receptor NMDA type subunit 2B)
- RAB1A (RAB1A, member RAS oncogene family)
- MTAP (methylthioadenosine phosphorylase)
- SPDYA (speedy/RINGO cell cycle regulator family member A)
- PTGES3 (prostaglandin E synthase 3)
